Organism: Homo sapiens
Source: Enrichr library LINCS L1000 Chem Pert
Set type: genes differentially expressed after treatment with a drug or compound
Resource: https://clue.io/

Up-regulated or higher (88):
ADGRE5 ADGRG1 ADH5 ADRA1A AKR1C3 ALOX5AP AMACR APOOL APRT ARID1A ATP1A1 ATP2A3 ATP8B2 AURKA BBX BCKDK BCL10 BIRC3 BMP15 BSPRY CAD CALM1 CCDC91 CCHCR1 CD86
CDC42EP1 CENPC CLCNKB CMAS CNOT6 COPS8 CORO1A CRIPT CRY2 CXCL9 DICER1 DR1 DTNA DVL1 DYRK1B EAF2 EML3 ETF1 FPGS HAX1 HSD17B11 HSPH1 IER3IP1 IL16 IL22RA1
ITGB5 ITGB6 LAMA4 LMF2 LPCAT4 LSM14A MAPKAPK5-AS1 MBNL1 MCTP1 MIS18A MOCS2 MPC2 MPP3 NR3C1 NREP NRG1 NTRK2 OAZ2 OR10J1 PHGDH PKLR PTK2B PTMA RAB11FIP2 RBMS1
SEC23A SLC27A3 SOX11 SPICE1 STIMATE TCF12 TEX10 TM4SF1 UBE3B VIPAS39 YIPF1 ZNF132 ZNF586

Down-regulated or lower (66):
- HLA-DRA (major histocompatibility complex, class II, DR alpha)
- CDC42BPA (CDC42 binding protein kinase alpha)
- CIB2 (calcium and integrin binding family member 2)
- HTRA1 (HtrA serine peptidase 1)
- BEND5 (BEN domain containing 5)
- DAXX (death domain associated protein)
- ADRB2 (adrenoceptor beta 2)
- NOLC1 (nucleolar and coiled-body phosphoprotein 1)
- RAD50 (RAD50 double strand break repair protein)
- DPT (dermatopontin)
- GLRA2 (glycine receptor alpha 2)
- CARTPT (CART prepropeptide)
- ATP2B1 (ATPase plasma membrane Ca2+ transporting 1)
- BRCA1 (BRCA1 DNA repair associated)
- EPHA3 (EPH receptor A3)
- CDKN1A (cyclin dependent kinase inhibitor 1A)
- CA5BP1 (carbonic anhydrase 5B pseudogene 1)
- ADM (adrenomedullin)
- PTPRK (protein tyrosine phosphatase receptor type K)
- TRMT5 (tRNA methyltransferase 5)
- CDC40 (cell division cycle 40)
- CYP2A7 (cytochrome P450 family 2 subfamily A member 7)
- ERG28 (ergosterol biosynthesis 28 homolog)
- STX1A (syntaxin 1A)
- HLF (HLF transcription factor, PAR bZIP family member)
- ENPP1 (ectonucleotide pyrophosphatase/phosphodiesterase 1)
- DNAJB12 (DnaJ heat shock protein family (Hsp40) member B12)
- DCAF7 (DDB1 and CUL4 associated factor 7)
- FBXO38 (F-box protein 38)
- PUM2 (pumilio RNA binding family member 2)
- CFAP410 (cilia and flagella associated protein 410)
- CDC14B (cell division cycle 14B)
- B3GALT2 (beta-1,3-galactosyltransferase 2)
- CDC45 (cell division cycle 45)
- ADD3 (adducin 3)
- DICER1 (dicer 1, ribonuclease III)
- DCAF6 (DDB1 and CUL4 associated factor 6)
- GNA15 (G protein subunit alpha 15)
- DECR2 (2,4-dienoyl-CoA reductase 2)
- FEN1 (flap structure-specific endonuclease 1)
- MSH6 (mutS homolog 6)
- CD4 (CD4 molecule)
- DHRS2 (dehydrogenase/reductase 2)
- PLS1 (plastin 1)
- IKBKB (inhibitor of nuclear factor kappa B kinase subunit beta)
- FUBP1 (far upstream element binding protein 1)
- CDKN2A (cyclin dependent kinase inhibitor 2A)
- CENPM (centromere protein M)
- MAPKAPK2 (MAPK activated protein kinase 2)
- CARMIL1 (capping protein regulator and myosin 1 linker 1)
- RBM6 (RNA binding motif protein 6)
- ITIH3 (inter-alpha-trypsin inhibitor heavy chain 3)
- ABHD5 (abhydrolase domain containing 5, lysophosphatidic acid acyltransferase)
- PSMG1 (proteasome assembly chaperone 1)
- MBD3 (methyl-CpG binding domain protein 3)
- FAM50A (family with sequence similarity 50 member A)
- NOP14-AS1 (NOP14 antisense RNA 1)
- AIMP2 (aminoacyl tRNA synthetase complex interacting multifunctional protein 2)
- CTSS (cathepsin S)
- CETN3 (centrin 3)
- HLTF (helicase like transcription factor)
- C10orf95 (chromosome 10 open reading frame 95)
- ATG12 (autophagy related 12)
- DPM3 (dolichyl-phosphate mannosyltransferase subunit 3, regulatory)
- CAPN9 (calpain 9)
- CCDC144A (coiled-coil domain containing 144A)

Gene list: CPC006 RKO 6H-mln2238-10.0
